Set: LJP007 A375 24H-INK-128-3.33
Species: Homo sapiens
Database: Enrichr library LINCS L1000 Chem Pert
Set type: genes differentially expressed after treatment with a drug or compound
Resource: https://clue.io/

Up-regulated or higher (150):
- CRELD2 (CRELD disulfide isomerase 2)
- SYNE3 (spectrin repeat containing nuclear envelope family member 3)
- IGHD (immunoglobulin heavy constant delta)
- R3HDM2 (R3H domain containing 2)
- CHMP1B (charged multivesicular body protein 1B)
- LGR5 (leucine rich repeat containing G protein-coupled receptor 5)
- KDM5B (lysine demethylase 5B)
- CEACAM6 (CEA cell adhesion molecule 6)
- DHRS2 (dehydrogenase/reductase 2)
- POPDC3 (popeye domain cAMP effector 3)
- GATAD1 (GATA zinc finger domain containing 1)
- WDR45 (WD repeat domain 45)
- HNMT (histamine N-methyltransferase)
- ZC2HC1A (zinc finger C2HC-type containing 1A)
- SSPN (sarcospan)
- KLF5 (KLF transcription factor 5)
- ETS2 (ETS proto-oncogene 2, transcription factor)
- TSPO (translocator protein)
- RSL1D1 (ribosomal L1 domain containing 1)
- MUC5B (mucin 5B, oligomeric mucus/gel-forming)
- CD55 (CD55 molecule (Cromer blood group))
- IGLV2-23 (immunoglobulin lambda variable 2-23)
- CHAC1 (ChaC glutathione specific gamma-glutamylcyclotransferase 1)
- CUTA (cutA divalent cation tolerance homolog)
- IRS1 (insulin receptor substrate 1)
- LMO3 (LIM domain only 3)
- SLC25A6 (solute carrier family 25 member 6)
- GDPD5 (glycerophosphodiester phosphodiesterase domain containing 5)
- ORAI3 (ORAI calcium release-activated calcium modulator 3)
- CAPN3 (calpain 3)
- MX2 (MX dynamin like GTPase 2)
- STX1A (syntaxin 1A)
- BEX3 (brain expressed X-linked 3)
- MAGED1 (MAGE family member D1)
- RNMT (RNA guanine-7 methyltransferase)
- GOLGA8A (golgin A8 family member A)
- PPA1 (inorganic pyrophosphatase 1)
- NRIP1 (nuclear receptor interacting protein 1)
- AREG (amphiregulin)
- MOAP1 (modulator of apoptosis 1)
- ACSL5 (acyl-CoA synthetase long chain family member 5)
- ISG20 (interferon stimulated exonuclease gene 20)
- TENT5A (terminal nucleotidyltransferase 5A)
- GOLGA8B (golgin A8 family member B)
- DKK1 (dickkopf Wnt signaling pathway inhibitor 1)
- SPATA20 (spermatogenesis associated 20)
- HLA-E (major histocompatibility complex, class I, E)
- HOXD1 (homeobox D1)
- PABPC4 (poly(A) binding protein cytoplasmic 4)
- FNBP1 (formin binding protein 1)
- ASS1 (argininosuccinate synthase 1)
- PTX3 (pentraxin 3)
- AVPI1 (arginine vasopressin induced 1)
- HIGD2A (HIG1 hypoxia inducible domain family member 2A)
- RPL22 (ribosomal protein L22)
- FGG (fibrinogen gamma chain)
- ZFPM2 (zinc finger protein, FOG family member 2)
- QARS
- CHI3L1 (chitinase 3 like 1)
- GALE (UDP-galactose-4-epimerase)
- TPP1 (tripeptidyl peptidase 1)
- OXA1L (OXA1L mitochondrial inner membrane insertase)
- NPDC1 (neural proliferation, differentiation and control 1)
- LGALS3BP (galectin 3 binding protein)
- GAB2 (GRB2 associated binding protein 2)
- SFRP4 (secreted frizzled related protein 4)
- SQOR (sulfide quinone oxidoreductase)
- OPTN (optineurin)
- NET1 (neuroepithelial cell transforming 1)
- LUM (lumican)
- MAP2K5 (mitogen-activated protein kinase kinase 5)
- EPS8 (EGFR pathway substrate 8, signaling adaptor)
- ME2 (malic enzyme 2)
- SLC6A15 (solute carrier family 6 member 15)
- PTN (pleiotrophin)
- CLCA4 (chloride channel accessory 4)
- MVP (major vault protein)
- WDR13 (WD repeat domain 13)
- SVIL (supervillin)
- KRT19 (keratin 19)
- NSDHL (NAD(P) dependent 3-beta-hydroxysteroid dehydrogenase NSDHL)
- NR1D2 (nuclear receptor subfamily 1 group D member 2)
- TST (thiosulfate sulfurtransferase)
- IFIT3 (interferon induced protein with tetratricopeptide repeats 3)
- CEMIP (cell migration inducing hyaluronidase 1)
- ATF4 (activating transcription factor 4)
- LDLR (low density lipoprotein receptor)
- SEMA3B (semaphorin 3B)
- FOXN3 (forkhead box N3)
- IRS2 (insulin receptor substrate 2)
- VPS51 (VPS51 subunit of GARP complex)
- RHOV (ras homolog family member V)
- SNHG32 (small nucleolar RNA host gene 32)
- TUG1 (taurine up-regulated 1)
- ADORA2B (adenosine A2b receptor)
- H2AC25 (H2A clustered histone 25)
- SQSTM1 (sequestosome 1)
- RIOK3 (RIO kinase 3)
- ADD3 (adducin 3)
- CTSK (cathepsin K)
- PHF3 (PHD finger protein 3)
- PIGP (phosphatidylinositol glycan anchor biosynthesis class P)
- EIF3D (eukaryotic translation initiation factor 3 subunit D)
- GPRC5A (G protein-coupled receptor class C group 5 member A)
- GSPT2 (G1 to S phase transition 2)
- MARCKS (myristoylated alanine rich protein kinase C substrate)
- GSE1 (Gse1 coiled-coil protein)
- AHNAK2 (AHNAK nucleoprotein 2)
- UTP14A (UTP14A small subunit processome component)
- PEG3 (paternally expressed 3)
- IMPDH2 (inosine monophosphate dehydrogenase 2)
- TCEAL4 (transcription elongation factor A like 4)
- AGTPBP1 (ATP/GTP binding carboxypeptidase 1)
- SELENOP (selenoprotein P)
- DUSP6 (dual specificity phosphatase 6)
- WDTC1 (WD and tetratricopeptide repeats 1)
- MFAP5 (microfibril associated protein 5)
- CDH11 (cadherin 11)
- POLR1D (RNA polymerase I and III subunit D)
- PLSCR3 (phospholipid scramblase 3)
- CD44 (CD44 molecule (IN blood group))
- SELENBP1 (selenium binding protein 1)
- CCDC85B (coiled-coil domain containing 85B)
- BEX1 (brain expressed X-linked 1)
- TTC3 (tetratricopeptide repeat domain 3)
- RUNX1T1 (RUNX1 partner transcriptional co-repressor 1)
- GGA1 (golgi associated, gamma adaptin ear containing, ARF binding protein 1)
- TSPAN4 (tetraspanin 4)
- JMJD1C (jumonji domain containing 1C)
- COQ8A (coenzyme Q8A)
- ANGPTL2 (angiopoietin like 2)
- TOMM20 (translocase of outer mitochondrial membrane 20)
- PAMR1 (peptidase domain containing associated with muscle regeneration 1)
- ZNF277 (zinc finger protein 277)
- SSR4 (signal sequence receptor subunit 4)
- MXI1 (MAX interactor 1, dimerization protein)
- DALRD3 (DALR anticodon binding domain containing 3)
- TSPAN8 (tetraspanin 8)
- DDX21 (DExD-box helicase 21)
- FXYD3 (FXYD domain containing ion transport regulator 3)
- KDSR (3-ketodihydrosphingosine reductase)
- MAFF (MAF bZIP transcription factor F)
- NT5E (5'-nucleotidase ecto)
- IGBP1 (immunoglobulin binding protein 1)
- OPHN1 (oligophrenin 1)
- MNT (MAX network transcriptional repressor)
- LETMD1 (LETM1 domain containing 1)
- PTEN (phosphatase and tensin homolog)
- IGFBP3 (insulin like growth factor binding protein 3)
- PRAF2 (PRA1 domain family member 2)

Down-regulated or lower (118):
AK4, ALDOB, ALDOC, ANXA3, AQP1, ARHGDIB, AZGP1, BCHE, BST2, C7, CCND3, CD320, CD36, CDC25A, CENPU, CKS1B, CKS2, COL4A1, COL4A2, CRYAB, CSRP2, CST7, CSTA, CTSC, CXCL5,
CXCL6, DEFB1, DSE, DTL, EIF4G1, ELAVL1, ENO1, EPHA3, FHL1, FKBP1B, GALNT14, GATM, GCLM, GGH, GINS1, GINS2, GSTA1, GUCY1B1, H2AZ1, H4C3, HAT1, HIGD1A, HMGB1, HOXC10, HOXC6,
HPRT1, HSPA1A, HSPE1, HSPH1, ID3, IGFBP7, IL17RB, IL32, ITGAE, KCNJ16, KCTD12, KIF20A, KLK5, KPNA2, LMNB2, LMO4, LTF, LYZ, MLLT11, MYBL2, NAT1, NLRP2, NME1, NR2F2, NT5DC2,
NUSAP1, OPN3, PCK1, PCNA, PDZK1, PEA15, PFKFB3, PGAM1, PHGDH, PLOD2, POLE2, PPP1R3C, PROM1, PSMA2, PSMD14, RAB8A, RHOB, RRM2, SCGB2A2, SEL1L3, SELENOT, SLC16A1, SLC1A1, SLC7A5, SNRPG,
SRGN, STMN1, TCTN1, TDO2, TGFBI, TNFAIP8, TPM4, TSPAN13, TUBG1, TWF1, TYMS, TYROBP, UBE2C, VCAM1, VDAC1, VTCN1, ZFP36L1, ZMYM2
